Gene set: SOD1(G93A mutant) Astrocytes Transgenic 1 day GSE49023
Species: Mus musculus
Database: Enrichr library RNA-Seq Disease Gene and Drug Signatures from GEO
Study: GSE49023
Set type: genes differentially expressed between conditions of a GEO RNA-seq study
Resource: http://www.ncbi.nlm.nih.gov/geo/

Up-regulated or higher (497):
Vxn, Abhd4, Acadvl, Acta2, Actb, Actn1, Adamts9, Ahcy, Ahnak, Ak1, Akr1a1, Akr1b1, Akt1, Akt3, Aldoa, Amfr, Amigo1, Amph, Angel1, Ankrd40, Apcdd1, Apobec3, Arhgap29, Arhgdig, Arpc3,
Arpin, Arrdc4, Atp5f1c, Atp5mc2, Atp5mg, Atp6v0b, Axl, Babam1, Baiap2, Bax, Bhlhe40, Bivm, Bloc1s2, Bsg, Btg2, Cacng5, Cald1, Calm3, Capn5, Capns1, Cbfb, Ccl2, Ccn1, Ccn2, Ccn3,
Ccnd1, Ccnd2, Ccng1, Ccni, Cd151, Cd47, Cd63, Cd81, Cdc34, Cdc5l, Cdkn1a, Cebpd, Cfl1, Chga, Ciapin1, Ckap2, Clic1, Clta, Cmtr1, Cnn1, Cnn2, Cntn2, Col11a1, Col12a1, Col5a2,
Copb1, Coro1a, Cox4i1, Cox7b, Cpt1a, Csf1, Ctps1, Ctsb, Cul7, Cxcl10, Cxxc5, Cyc1, Cyp2j6, Prag1, Dad1, Ddi2, Ddr1, Ddx24, Degs1, Dennd2b, Desi2, Dnajc6, Dnmt3b, Dnpep, Dpp10,
Dtx3l, Dusp26, Dynlt1b, Eda2r, Ednrb, Eef1b2, Eef1e1, Eef2, Efna3, Egr1, Ei24, Eif2ak2, Eif2b1, Eif3h, Eif4b, Eif6, Enc1, Endod1, Eno1, Erap1, Ergic1, Ergic3, Eri3, Ets1, Exoc4,
Fabp7, Fbxo21, Fkbp8, Fkbp9, Flna, Flot2, Fn1, Frmd8, Fst, Gabarap, Gabarapl2, Galnt2, Gask1b, Gbp7, Gja1, Glipr2, Glrx3, Csnk2a1-ps3, Gm10039, Ftl1-ps1, Gm10123, Gm10163, Gm10177, Gm10233, Gm10288,
GM10800, Atp6-ps, GM11518, Gm13167, Gm14295, Gm14410, Gm14434, Zfp1009, Gm15093, Gm15500, GM15662, Rpl35rt, Gm28438, Gm28439, Gm29216, Gm4459, Gm45234, Gm4613, Gm4724, Gm5148, Gm5641, Gm5796, Rps7-ps3, Gm6548, Gm6741,
Pin4-ps, Gm7666, Gm8730, Gm8797, Ptges3-ps, Gnai2, Gng5, Gorasp1, Gosr2, Gpm6a, Gprc5b, Gstm5, Gtse1, Hap1, Hbegf, Hmga1b, Hras, Hspb1, Hspb8, Ifi27, Ifitm3, Igf2r, Igfbp2, Ints2, Iqgap1,
Irf1, Irf7, Irf9, Irgm1, Itga3, Itgav, Itgb8, Jag1, Junb, Kif1c, Klf10, Klf6, Krt8, Laptm4a, Lars2, Ldha, Lgals1, Lgals3bp, Lhx4, Lifr, Lmna, Lrig1, Lrp2, Lrpap1, Lsm12,
Ly6h, M6pr, Maea, Maged2, Mapk3, Mcam, Mcfd2, Med12l, Med22, Megf10, Meis3, Mmd, Mrpl12, Mrps21, Msi2, Msto1, mt-Co1, mt-Co2, mt-Co3, mt-Cytb, mt-Nd1, mt-Nd2, mt-Nd4l, mt-Nd6, Myadm,
Myc, Myl12a, Myof, Nab2, Nacc2, Ncaph2, Ndfip2, Ndufb4, Ndufb8, Ndufs2, Neto2, Nfib, Nfkb2, Nfkbia, Nfu1, Niban2, Nme2, Notch3, Nrp1, Ntn1, Nub1, Oas1a, Oasl2, Ogfr, Ostc,
P4hb, Parp12, Pde2a, Pdgfb, Pdpn, Pea15a, Pes1, Pgam5, Pgap4, Pgpep1, Phgdh, Pigk, Pkm, Plat, Plcb4, Pld3, Plekha3, Plk2, Plod1, Pls3, Plxdc2, Plxna2, Pml, Pnpt1, Poldip2,
Polr3f, Pomgnt1, Pou5f1, Ppib, Ppil2, Ppp1ca, Ppp1r14b, Prnp, Psma7, Psmd13, Pten, Qrich1, Qsox2, Rab5c, Rack1, Rai14, Rbbp4, Rcan1, Rcn1, Rec8, Relb, Resp18, Retreg2, Retreg3, Rgs16,
Rgs8, Rhob, Rigi, Rnd1, Rnf112, Rnf152, Rnf170, Rnf213, Rnf220, Rpl10-ps1, Rpl10a-ps1, Rpl12, Rpl13, Rpl13a, Rpl14, Rpl15, Rpl15-ps3, Rpl17, Rpl18, Rpl18a, Rpl19, Rpl22, Rpl24, Rpl28, Rpl3,
Rpl3-ps1, Rpl30-ps9, Rpl32, Rpl34, Rpl35, Rpl35a, Rpl36a-ps2, Rpl37a, Rpl37rt, Rpl38, Rpl41, Rpl9, Rplp1, Rpn1, Rprm, Rps10, Rps11, Rps12, Rps12l1, Rps13, Rps13-ps2, Rps14, Rps15, Rps16-ps2, Rps18,
Rps18-ps3, Rps19, Rps20, Rps23, Rps27l, Rps27rt, Rps29, Rps3, Rps7, Rps8, Rps9, Rpsa, Rpsa-ps10, Rrn3, Rrp7a, Rtp4, S100a11, Sall2, Sall3, Samd9l, Sdc4, Sec23b, Selenom, Serpine1, Serpine2,
Serpinh1, Sez6, Sez6l, Sh3bp4, Shisa3, Shisa5, Skil, Slc25a25, Slc39a1, Slc7a11, Slit1, Smim7, Smyd5, Snap47, Snrpc, Snx10, Socs2, Sohlh2, Sorl1, Sparc, Spcs1, Spock1, Spon1, Sppl3, Spry4,
Srm, Ssr2, Sst, Ssu72, Stat1, Stat2, Stau2, Suds3, Sulf1, Sulf2, Susd6, Svbp, Syp, Tagln, Tagln2, Taldo1, Tap1, Tasor, Tbl3, Tdrd7, Tecr, Thbs1, Thbs2, Timm23, Timp3,
Tmbim4, Tmem192, Tmem214, Tmem254, Tmem50a, Tmem59, Tnc, Tnfaip3, Tpi1, Tppp3, Trim21, Trim25, Trp53inp1, Trpc4ap, Trpv2, Tsg101, Tspan3, Ttyh1, Tuba1a, Tuba1b, Tubb2a, Tubb3, Tubb4b, Tubgcp2,
Tubgcp4, Tusc3, Twf2, Txndc5, Txnip, Uba52, Ubac1, Ubald2, Ube2s, Unc119, Usp18, Vat1, Vcam1, Vdac3, Wbp1, Wnt4, Wsb2, Xtbd1, Zbtb5, Zc3hav1, Zfp36l1, Zfp7, Zkscan5

Down-regulated or lower (497):
Gm28437, Plp1, Srrm2, Sox4, Eif4a-ps4, Gm6483, Hsp90b1, Arhgap33, Hnrnph1, Rnf187, Scg2, Gng4, Dynlt1c, Cnn3, Cracd, Armcx4, Cct4, Slc38a1, Ecel1, Nf2, Dnajb6, Cmip, Nell2, Pcbp1, Son,
Pik3r3, Hsp90aa1, H2az1, Sumo2, Mtpn, Basp1, Rere, Epb41l1, L1cam, Ddx5, Ina, Dpysl3, Cyfip2, Birc6, Atp6v0a1, Rps12-ps3, St6galnac5, Ddx17, Gm10273, Ttc3, Hnrnpa3, Tcaf1, Bsn, Tardbp, Dync1h1,
Zdbf2, Stox2, Supt6, Celf3, Lrp1, Eif4g1, Ubr5, Gdi1, Rhoa, Map1a, Set, Agtpbp1, Atp5f1b, Pip4k2b, Celsr3, Dcaf7, Ddx3x, Arhgdia, Cdc42bpb, Gsk3b, Sema3c, Mapt, Trp53inp2, Eif4g2, Mycbp2,
Gm14305, H3f3b, Prpf8, Shisa6, Armcx3, Chd3, Ppia, Ubb, Zfta, Rbm39, Hmgb1, Rpl10, Atp6v1a, Macf1, Cic, Rpl6, Mapre2, Skp1, Scd2, Gm13370, Calm1, Myo9a, Cd24a, Usp9x, Hdac5,
Rtn1, BC005537, Hmgn2, Slc7a1, Rab6b, Reep1, Clstn1, Acap3, Ywhag, Rpl27-ps3, Xpo1, Purb, Cyp51, Akap9, Cxadr, Ubc, Csde1, Dchs1, Bltp1, Kpnb1, Psat1, Arhgap36, Eif3c, Rpl30, Mest,
Gm12191, Map1b, Jak1, Herc1, Map4k4, Acat2, Ank2, Hnrnpdl, Mdh1, Mat2a, Ankrd52, Gng2, Hnrnpa2b1, Pfkp, Nktr, Tdg, Nisch, Eif4a2, Nfe2l1, Sptan1, Psd3, Trip12, Gm42927, Rpl10-ps3, mt-Atp6,
Sbk1, Tbc1d9, Cs, Mapk6, Snrpn, Klc1, Tmod2, Uba52rt, Add1, Wdr6, Kcnq2, Arnt2, Ngfr, Elavl4, Hnrnpul2, Mllt11, Ywhae, AC152063, Tnpo1, Slit2, Fubp1, Dst, Acaca, Nrep, Mtcl2,
Elavl3, Rtn4, Larp1, Ttyh3, Atrx, Ap2b1, Scn3a, Aak1, Ybx1, Gm15459, Cnot6, Hspa12a, Syt4, Ubr4, Rapgef6, Nbea, Huwe1, Fus, Tulp4, Dhx9, Hnrnpa1, Rpl26, Fasn, Clip2, 5031439G07Rik,
Chl1, Ankrd11, Fem1b, Npm1, Adam11, Tanc2, Mgat5b, Prrc2c, Actg1, Cltc, Clasp2, Oxct1, Cartpt, Nes, Gprasp1, Uhmk1, Syne2, Trrap, Stmn2, Usp22, Ckap5, Sox11, Morf4l1, Ptp4a1, Sf3b1,
Eif1, Insig1, Idh1, Hook3, Meis2, Snhg11, Srgap3, Nono, Rps13-ps1, Enah, Kras, Kif1b, Mtcl3, Akap11, Sms, Ap2m1, Nlgn2, Usp34, Kmt2a, Rpl31, Ywhaq, Dcx, Hspa8, Dctn1, Ipo9,
Jmjd1c, Idi1, Serbp1, Apc2, Herc2, Eef1a1, Nfasc, Mapk8ip1, Cds2, Pak1, Rpl7a, Stat3, G3bp2, Map4, Peg3, Hdlbp, Rcan2, Hectd4, App, Map3k9, Ddah1, Mprip, Picalm, Myh10, Lbh,
Unc13a, Prkar1a, Gpi1, Rps4x, Hspa4, Xpr1, Htt, Gnao1, Eif3a, Vgf, Sesn3, Nefl, Rgs4, Frmpd3, Midn, Cct2, 6820431F20Rik, Atxn7l3b, Mapre1, Csnk1a1, Ank3, Csnk2a1, Wnk1, Plxna1, Zmynd11,
Ywhah, Ptprs, Nap1l1, Meis1, Chd4, Nedd4, Rtn3, Gars1, Gap43, Amd1, Marcksl1, Cbx3, Srebf2, Atn1, Apc, Cadm3, Srgap1, Sfpq, Cpe, Ftl1, Gm10052, Scrn1, Gm12918, Lrrc59, Mex3a,
Hspd1, Hnrnpab, Baz2b, Dynll2, Akap6, Gm3883, Ptprd, Scg3, Vcp, Smarca5, Arhgap32, Dnajc5, Smarca4, Myo5a, Dync1i2, Gdi2, Syt1, Ago2, Arf3, Ywhab, Maged1, Sptbn2, Map6, Tsc22d1, Islr2,
Hsp90ab1, Igf2bp1, Srp54b, Atf4, Parp1, Hnrnpk, Gm10709, Cadps, Fam168b, Clasp1, Bclaf1, Map2, Tubb5, Sqle, Ywhaz, Atxn2l, Srsf5, Sh3bgrl, Sgip1, Serinc1, Tpr, Rufy3, Ppp1r2, Nav1, Camta1,
Trim37, Trim24, Ncor1, Trp53bp1, Nucleolin, Spag9, Fscn1, Nnat, Wdfy3, Khdrbs1, Dnajc7, Gm10053, Tmem132a, Trio, Caprin1, Syncrip, Luc7l3, Rbfox2, Dpysl5, Tnrc6c, Smarcc2, Nrp2, Nckap1, Hnrnpm, Trib2,
Ppp2ca, Kif21a, Aff4, Smg1, Gm21769, Vamp2, Pafah1b1, Gapdh, Pcdh7, Pak3, Sptbn1, Gabbr1, Pja2, Rusc2, Hnrnpu, Actr2, Stmn1, Gnb1, Ccdc88a, Rps3a2, mt-Nd3, Lin7c, Tcf25, Atp2b1, Ube2v1,
Snrnp70, Prrc2a, Wdr13, Eps15, Nap1l5, Peg10, Calm2, Rps27a-ps3, Gm21092, Aars1, Tbc1d16, Stmn4, Kif1a, Ndn, Rpl30-ps10, Dnaja1, Onecut2, Sh3pxd2b, Crk, Smarcd1, Vldlr, Tspyl4, Mapk8, Rab3c, Dclk2,
Nsg2, Ptma, Gm10240, Tnrc6b, Fbxl19, Wsb1, Ahcyl1, Kif5c, Kif5a, Crmp1, Add2, Gon4l, Ndst1, Fnbp1l, Tubb2b, Dhcr24, Nsd2, Ranbp2, Dclk1, Cbx5, Itsn1, Nopchap1, Eprs1, Luc7l2, Rtl8a,
Prrc2b, Cdc42, Dnm1l, Dpysl4, Sema6d, Atp2a2, Gm4631, Frmd4a, Klhdc10, Tnks, Matr3, Rps2-ps10, Kidins220, Zmiz1, Ppp2r1a, Stxbp1, Nefm, Trim2, Dusp4, H3f3a, Akap12, Brwd1
